CPC014 HEPG2 6H-BRD-A26199074-10.0
Homo sapiens, Enrichr library LINCS L1000 Chem Pert

Set type: genes differentially expressed after treatment with a drug or compound
Resource: https://clue.io/

Up-regulated or higher (80):
- PTMA (prothymosin alpha)
- ADCY2 (adenylate cyclase 2)
- CEP76 (centrosomal protein 76)
- HNF4G (hepatocyte nuclear factor 4 gamma)
- DMWD (DM1 locus, WD repeat containing)
- PTPRF (protein tyrosine phosphatase receptor type F)
- MRM2 (mitochondrial rRNA methyltransferase 2)
- GRM5 (glutamate metabotropic receptor 5)
- ARHGAP19 (Rho GTPase activating protein 19)
- NPR1 (natriuretic peptide receptor 1)
- KIF18B (kinesin family member 18B)
- RFX1 (regulatory factor X1)
- AVP (arginine vasopressin)
- GPR107 (G protein-coupled receptor 107)
- UTP14A (UTP14A small subunit processome component)
- DYRK2 (dual specificity tyrosine phosphorylation regulated kinase 2)
- AOX1 (aldehyde oxidase 1)
- CLPTM1 (CLPTM1 regulator of GABA type A receptor forward trafficking)
- EN1 (engrailed homeobox 1)
- WSB1 (WD repeat and SOCS box containing 1)
- TBC1D1 (TBC1 domain family member 1)
- NPRL3 (NPR3 like, GATOR1 complex subunit)
- CCDC59 (coiled-coil domain containing 59)
- CALU (calumenin)
- PRCP (prolylcarboxypeptidase)
- ALG8 (ALG8 alpha-1,3-glucosyltransferase)
- ITM2B (integral membrane protein 2B)
- HOMER2 (homer scaffold protein 2)
- ITGB6 (integrin subunit beta 6)
- CLN8 (CLN8 transmembrane ER and ERGIC protein)
- C5 (complement C5)
- CACNA1I (calcium voltage-gated channel subunit alpha1 I)
- CTSS (cathepsin S)
- CDC42EP4 (CDC42 effector protein 4)
- MVB12B (multivesicular body subunit 12B)
- FAIM (Fas apoptotic inhibitory molecule)
- PCM1 (pericentriolar material 1)
- KCNQ2 (potassium voltage-gated channel subfamily Q member 2)
- FOXC2 (forkhead box C2)
- ADAMTS7 (ADAM metallopeptidase with thrombospondin type 1 motif 7)
- COMMD8 (COMM domain containing 8)
- ATXN2L (ataxin 2 like)
- ADCYAP1 (adenylate cyclase activating polypeptide 1)
- EPHA3 (EPH receptor A3)
- ACSBG1 (acyl-CoA synthetase bubblegum family member 1)
- HUNK (hormonally up-regulated Neu-associated kinase)
- UCP3 (uncoupling protein 3)
- ADH5 (alcohol dehydrogenase 5 (class III), chi polypeptide)
- SLC14A2 (solute carrier family 14 member 2)
- ITGB5 (integrin subunit beta 5)
- CYP51A1 (cytochrome P450 family 51 subfamily A member 1)
- CPD (carboxypeptidase D)
- CCL25 (C-C motif chemokine ligand 25)
- ABCA5 (ATP binding cassette subfamily A member 5)
- PHKB (phosphorylase kinase regulatory subunit beta)
- LDOC1 (LDOC1 regulator of NFKB signaling)
- ABCA6 (ATP binding cassette subfamily A member 6)
- DSG2 (desmoglein 2)
- CCDC30 (coiled-coil domain containing 30)
- STK38 (serine/threonine kinase 38)
- CDC40 (cell division cycle 40)
- CHD8 (chromodomain helicase DNA binding protein 8)
- EPOR (erythropoietin receptor)
- DICER1 (dicer 1, ribonuclease III)
- AGL (amylo-alpha-1,6-glucosidase and 4-alpha-glucanotransferase)
- DPYSL3 (dihydropyrimidinase like 3)
- LIMCH1 (LIM and calponin homology domains 1)
- C11orf71 (chromosome 11 open reading frame 71)
- OGT (O-linked N-acetylglucosamine (GlcNAc) transferase)
- BMP10 (bone morphogenetic protein 10)
- PLCE1 (phospholipase C epsilon 1)
- ARIH1 (ariadne RBR E3 ubiquitin protein ligase 1)
- AFF1 (ALF transcription elongation factor 1)
- CBFA2T2 (CBFA2/RUNX1 partner transcriptional co-repressor 2)
- MAPRE3 (microtubule associated protein RP/EB family member 3)
- ARID5B (AT-rich interaction domain 5B)
- CFH (complement factor H)
- DGAT1 (diacylglycerol O-acyltransferase 1)
- DPM2 (dolichyl-phosphate mannosyltransferase subunit 2, regulatory)
- NOX4 (NADPH oxidase 4)

Down-regulated or lower (33):
- ADRB3 (adrenoceptor beta 3)
- APRT (adenine phosphoribosyltransferase)
- BABAM2 (BRISC and BRCA1 A complex member 2)
- BBS4 (Bardet-Biedl syndrome 4)
- BFAR (bifunctional apoptosis regulator)
- CACNB1 (calcium voltage-gated channel auxiliary subunit beta 1)
- CD55 (CD55 molecule (Cromer blood group))
- CD86 (CD86 molecule)
- CD8A (CD8 subunit alpha)
- CHD3 (chromodomain helicase DNA binding protein 3)
- CNOT3 (CCR4-NOT transcription complex subunit 3)
- CNOT8 (CCR4-NOT transcription complex subunit 8)
- CYP3A43 (cytochrome P450 family 3 subfamily A member 43)
- DAXX (death domain associated protein)
- DDR1 (discoidin domain receptor tyrosine kinase 1)
- DNASE1L1 (deoxyribonuclease 1 like 1)
- DRD1 (dopamine receptor D1)
- DSP (desmoplakin)
- EHD1 (EH domain containing 1)
- ELK4 (ETS transcription factor ELK4)
- EMC9 (ER membrane protein complex subunit 9)
- EML3 (EMAP like 3)
- EVA1B (eva-1 homolog B)
- FAM163A (family with sequence similarity 163 member A)
- FXR1 (FMR1 autosomal homolog 1)
- GATA3 (GATA binding protein 3)
- KRAS (KRas proto-oncogene, GTPase)
- NMT1 (N-myristoyltransferase 1)
- OXCT1 (3-oxoacid CoA-transferase 1)
- POLG2 (DNA polymerase gamma 2, accessory subunit)
- SCP2 (sterol carrier protein 2)
- SPTAN1 (spectrin alpha, non-erythrocytic 1)
- SUGCT (succinyl-CoA:glutarate-CoA transferase)
